Aprepitant_HepG2/C3A
Homo sapiens, Harmonizome dataset Tahoe Therapeutics Tahoe 100M Perturbation Atlas

Aprepitant perturbation in HepG2/C3A cell line (Tahoe Therapeutics)

Set type: drug perturbation
Association: gene-drug perturbation associations by differential expression of gene following drug perturbation
Measurement: gene expression by RNA-seq

Increased expression (100):
SERPINE1, SERPINA1, EEF2, RPL11, HIF1A, TOP1, FNDC3B, GPAM, DSCAM, HNRNPA1, RAB1A, APLP2, AFDN, EIF2AK2, CCL20, GOLGA4, SPOPL, EIF4B, ABCA5, EEF1A1, C3, TM9SF3, PTPN12, USP3, DHRS2,
NEDD4L, ERBIN, PICALM, VEGFA, JAG1, EIF3A, RPL31, ARRDC3, PLEKHA1, RBM25, HSP90AB1, WAC, ACTR3, PSME4, HSP90AA1, MRTFA, KMT2C, ZMIZ1, HSP90B1, NIPBL, FHIP1A, CRLS1, RPLP0, NFAT5, TNFAIP3,
PPIG, EPS8, CTNND1, ARHGEF12, USP47, RPL9, HNRNPH1, COPA, MAP3K2, YTHDC1, FNIP1, CHKA, PPP2R2A, HSPD1, AGFG1, DIAPH1, PPP1R15A, ADAM17, IGFBP1, SLC6A14, SNX9, PUM2, ID2, VAPA, ABCA1,
RBM33, SPAG9, CAMTA1, HNRNPA2B1, HIVEP2, RBM6, NFKBIA, MYL12B, PRRC2C, NFATC2, PDE8A, IGF2BP2, VCL, NRIP1, LUZP1, PTBP3, HNRNPM, ITGA6, PTBP2, MDM2, HSPA8, SLC11A2, GDI2, XRN2, EPB41L2

Decreased expression (100):
IGF2, EHBP1, FBF1, FN1, PLCB1, AKAP12, GPC6, MAML2, CP, NPAS2, ITPR2, PEG3, PLOD2, ENO1, SAMD4A, RERE, LRMDA, PTPRM, ROCK2, DSPP, MAGI2, SRGAP1, CNKSR3, ATP10A, EML4,
SLC38A2, TMEM123, SNTB1, GNAS, GCC2, FRMD5, ACSL4, ELL2, ATXN1, GAPDH, FOXP1, ITIH2, DST, MBNL2, LPP, PTTG1IP, FARP1, ARHGAP18, NKD1, TM4SF1, SORL1, KRT23, NHSL1, STK17A, ROBO1,
SCN9A, RAPGEF5, H1-0, CDK6, PATJ, OSBPL10, AHNAK, HMGA2, TRIO, SERPINA3, ANKRD1, TBCK, PTPRK, DOCK4, ATP1B1, TTC28, IMMP2L, NEDD9, ITGA1, SOX5, ZBTB20, APOB, ITGA2, RRBP1, ARFGEF2,
UBASH3B, SPTBN1, PPARG, TPM4, ZMYND8, HSPA5, LOC112694756, CHST15, PLA2G2A, KDM4C, LMCD1, CPQ, CSGALNACT1, TBC1D8, USP34, TCF12, TIMP1, DISC1, PLIN2, GK, KIZ, KAZN, ACBD6, RASGRF2, ABTB3
